# Granisetron-175 mg/kg in Water-Rat-Liver-3d

Organism: Rattus norvegicus
Source: Enrichr library DrugMatrix
Set type: genes differentially expressed in rat or human cells and tissues after a compound
Resource: https://ntp.niehs.nih.gov/drugmatrix/

Up-regulated or higher (276):
Aadac, Abcc2, Abhd2, Abhd8, Acads, Acox2, Acsl4, Adora3, Agt, Akap1, Akr1c14, Alb, Aldh6a1, Amfr, Ammecr1l, Ankrd13c, Apcs, Apoa1, Apoa5, Apoo, Araf, Arf4, As3mt, Asic3, Atp5f1a,
Atp5f1c, Atp5f1d, Atp5mf, Atp5po, Bmp3, Bri3, Btf3, C17h6orf62-ps1, C1galt1c1, C1qbp, C3, C9, Calm2, Ccng1, Cdc50a, Cdk9, Cdo1, Cdv3l1, Cept1, Cfap20, Chdh, Chmp5, Chpt1, Churc1, Cks1b,
Clk4, Cltc, Cmbl, Commd6, Cox7b, Cpa3, Cpt2, Cr1l, Ctsl, Cul3, Cyp2c11, Cyp51, Cyp7a1, Ddx27, Dram2, Dusp11, Dusp2, Ece1, Eif2s1, Eif2s2, Eif3h, Eif4a1, Eif4e, Eif5b-ps1, Emc3,
Enpp2, Erlin1, Fabp1, Fah, Fahd2a, Fbp1, Fbxw5, Fetub, Fmc1, Fmo3, Fndc3a, Fyttd1, G6pc1, Gbe1, Gc, Glod5, Gls2, Glul, Gmppa, Gne, Gnpnat1, Grhpr, Gspt1, Gstm1, Hacl1,
Hadhb, Hao2, Hdip1, Herpud1, HIAT1, Hibadh, Hif1a, Hmga2, Hmgb1, Hmgcs1, Hnrnpk, Hnrnpm, Hsd17b10, Hsd17b2, Hsd3b7, Hypk, Ints13, Irak1, Itpa, Jade1, Kat2b, Kcna2, Kdelr2, Klkb1, Lage3,
Lmf2, LOC679725, Lrp11, Ltap1, Luc7l2, Mat1a, Mat2b, Mbl1, Mgat3, Mgat4b, Mgmt, Mgst1, Mpc1, Mrps5, Mtarc2, Mtss1, Mtus1, Myh9, Ndfip1, Ndufb11, Ndufb5, Ndufb8, Nfe2l2, Nfib, Ninj1,
Nit2, Nlgn2, Nme2, Pah, Pcbp1, Pecr, Pemt, Perp, Pfkfb1, Pgap6, Pgls, Phb2, Pitrm1, Plin3, Plpp5, Pnpla2, Pon2, Pop5, Ppif, Ppp1cb, Prdx2, Prdx4, Prg2, Prr14, Psma6,
Psmd2, Psme1, Pum3, Pxmp4, Rab5if, Rab6a, Rack1, Rbbp6, Rbbp7, Rbis, Rbm39, Rdh7, Retreg1, Retsat, Rnase4, Rnaset2, Rpl10, Rpl10a, Rpl12, Rpl23, Rpl29, Rpl32, Rpl35a, Rpl39, Rpl6,
Rps15, Rps17, Rps19, Rps20, Rps3a, Rps5, Rps6, Rps8, Rpsa, Rrp7a, Rsl1d1, S100a9, S100b, Sar1b, Sds, Sec23b, Selenof, Selenow, Serpina11, Serpina3c, Serpina3m, Serpind1, Serpini2, Shmt2, Slc10a1,
Slc22a18, Slc25a30, Slc2a2, Slc2a9, Slc38a3, Slc38a4, Slco2b1, Smad5, Smim7, Son, Sorbs1, Sparc, Spcs3, Spp2, Srd5a1, Stard10, Stt3b, Sult1a1, SULT1C1, Sult2a1, Tacr1, Tcp1, Tgoln2, Timm10, Timm13,
Timm8a1, Tln2, Tmed10, Tmed7, Tmem14c, Tnfrsf9, Tpt1, Trappc13, Trpm7, Tspan12, Uba2, Ubl3, Ufl1, Ugt2b15, Uqcrc2, Urod, Vdac2, Vkorc1, Vps51, Vtn, Washc3, Yrdc, Ythdf3, Zc3h15-ps3, Zfand6,
Zfp36l1

Down-regulated or lower (324):
Abcb11 Abcc6 Abhd14b Acaa1b Acad8 Acadl Acadvl Acp2 Acp3 Acsl1 Acsl3 Adh1c Adi1 Agxt2 Ahcy Aif1 Akap4 Akr1a1 Akr1d1 Akr7a3 Aldh3a2 Amacr Anapc11 Anp32a Aox1
Apoa2 Apoc1 Arf5 Arhgef19 Tat Atp5mc1 Atp5mc3 Atp6v0b Avpr1a Azgp1 Baat Bcas2 Bckdhb Bkgd Bmal1 Bola1 C13h1orf115 C18h18orf32 C1qa C1qc C4bpa Ca3 Calm3 Carhsp1 Cavin3
Ccdc47 Ccl6 Cd14 Cd302 Cdc42 Cdh1 Cdip1 Ces1c Cfi Cideb Cisd1 Clec4f Clp1 Clpx Clu Cmpk1 Comt Copa Cops9 Copz1 Cp Cpb2 Cpn1 Creld2 Crym
Csad Cth Ctss Cxcl1 Cxcl12 Cyb5a Cyp1a2 Cyp2a2 Cyp2c22 Cyp2c6 Cyp2e1 Cyp2f4 Cyp3a18 Dcxr Ddc Decr1 Dhrs1 Dhtkd1 Dmgdh Dnase1l3 Dynll2 Ebpl Echs1 Eci3 Eef1b2
Eef2 Egln1 Ehhadh Eif5 Enpp3 Ephx2 Erp29 Esd Fabp7 Fads2 Fasn Fbxo9 Fcgrt Fcna Ftcd Fth1 G0s2 Gars1 Gck Gda Gfm1 Gjb1 Gnmt Gsta2 Gsta3
Gstt3 Haao Hacd2 Hal Hikeshi Hmgn1 Hp Hprt1 Hrg HSD3B Hspa5 Hspa8 Iah1 Icam1 Igfbp3 Inmt Insig2 Isca2 Itih3 Itih4 Itm2c Ivd Kansl1l Khk Kmo
Kmt2b Kynu Lamp1 Lamtor2 Laptm4b Larp4b Lcat Ldha Ldhd Lhpp LOC100125365 LOC120101643 LOC302085 Lrp1 Lrpap1 Macrod1 Mag Mcrip2 Micos10 Mif Mrfap1 Mrpl17 Mrpl28 Mrps23 Mrps25
Mrps35 Msrb1 Mtch2 Mvk Ndufa5 Ndufaf8 Ndufb7 Nit1 Nlrp6 Nme3 Npc2 Nr1h3 Nrep Nsdhl Nsun2 Nt5e Nupr1 Orm1 Osgin1 Otc P4hb Pabir1 Park7 Pbld1 Pccb
Pck1 Pdia3 Pdia4 Pdia5 Pfdn1 Pgam1 Pgk1 Pgrmc2 Pigr Pitpnb Pklr Plau Plg Pmpca Pmvk Pnrc1 Polr2i Pon1 Popdc2 Ppa1 Ppp1r3c Proc Prodh1 Psma1 Psma4
Psmb3 Psmb7 Psmd13 Psmd3 Psmd4 Psmd6 Psme2 Psmg1 Pttg1ip Puf60 Pxmp2 Rab11a Rab17 Rab29 Rab38 Ran Rarres2 Rcbtb2 Rcl1 Rdh11 Rexo2 RGD1561181 RGD1564906 RGD1565157 Rnf5
Rnf8 Rpl18 RT1-Da S100a16 Samm50 Sc5d Sdc2 Sdf2l1 Sdf4 Sdhb Sec11a Sec11c Selenbp1 Selenop Serp1 Serpina10 Serpina3n Serping1 Sigmar1 Slc16a1 Slc19a2 Slc22a1 Slc27a2 Slc39a4 Slc66a2
Slc6a13 Smim14 Smpd1 Snrnp25 Snw1 Snx3 Sod1 Sod2 Srsf5 St3gal6 Stac3 Stbd1 Stmp1 Sub1 Sult1e1 Sumo3 Swi5 Taldo1 Tcea3 Thap3 Thbs4 Tmem147 Tmem176a Tmem205 Tmem256
Tmem50a Tmem53 Tmt1a Tprg1l Tram1 Trappc1 Trir Tsc22d1 Tsku Tst Ttc13 Ttn Tubb4b Txndc15 Tyrobp Ubl4a Ubqln1 Ugdh UGT1A6 Uqcrh Urah Uso1 Wbp2 Yipf1
